BRD-K49328571_dasatinib_HS578T_24_h_0.04_um
Homo sapiens, Harmonizome dataset LINCS L1000 CMAP Signatures of Differentially Expressed Genes for Small Molecules

Set type: small molecule perturbation
Association: gene-small molecule associations by differential expression of gene following small molecule perturbation
Measurement: gene expression by L1000 assay

Increased expression (146):
1060P11.3, ABAT, ADAMTS5, ADIRF, AGTR1, AKR1C1, AKR1C2, AKR1C3, ALDH3A2, ANGPTL2, ANKRD10, AREG, ARL4C, BAZ2B, BCL11A, BTG2, BTN3A3, CCNG2, CD55, CDC25B, CDC50B, CDH11, CDK19, CDKN1C, CEACAM5,
CEBPD, CFB, CFI, CHI3L1, CLDN10, CLIC5, COL14A1, CP, CPVL, CSF1R, CSGALNACT1, CST3, CTSB, CTSK, CYBA, DDX3Y, DLK1, DNAJC12, DUSP10, DUSP4, EGR3, EIF1AY, EPCAM, ERP29, ETS2,
ETV1, F13A1, FAM13A, FLRT3, FOXO4, GRN, H2AC6, HMOX1, IFI27, IFIT1, IFITM1, IGFBP2, ITM2A, KCNJ2, KCNS3, KDM5D, KLHL24, KRT19, KRT8, LAMC2, LAMP2, LDB2, LGALS3, LGALS8, LOC100505650,
LPAR1, LPAR6, LUM, LY75, LYN, MAF, MAFB, MAN1A1, MAST4, MTSS1, N4BP2L1, NAMPT, NEBL, NEU1, NNT, NPY1R, PBXIP1, PCCA, PDGFRA, PHYH, PLCB1, PLIN2, PLPP3, PLS1, PRDX2,
PROS1, PSD3, PTER, PTN, RAB29, RAPGEF5, RCBTB2, RNASE6, RNASET2, RNF144A, RPS4Y1, RPS6KA2, SATB1, SATB2, SELENOP, SERPINA1, SERPINF1, SH3YL1, SLC5A3, SOD2, SOX4, SPON2, SPRY1, ST3GAL5, ST6GALNAC5,
SYT1, TCF4, TENT5A, TFF3, TFPI, TMT1A, TNFAIP6, TPP1, TSC22D1, TSPAN1, VPS13C, VWA5A, WASHC4, WFDC2, WWOX, XIST, YPEL5, ZDHHC11, ZMIZ1, ZNF277, ZNF423

Decreased expression (117):
- ACTC1 (actin alpha cardiac muscle 1)
- ACTG2 (actin gamma 2, smooth muscle)
- AK4 (adenylate kinase 4)
- AKAP12 (A-kinase anchoring protein 12)
- ARHGAP29 (Rho GTPase activating protein 29)
- ATAD2 (ATPase family AAA domain containing 2)
- ATP1A2 (ATPase Na+/K+ transporting subunit alpha 2)
- ATP1B1 (ATPase Na+/K+ transporting subunit beta 1)
- AURKA (aurora kinase A)
- BIRC5 (baculoviral IAP repeat containing 5)
- CA2 (carbonic anhydrase 2)
- CAV1 (caveolin 1)
- CAV2 (caveolin 2)
- CCN1 (cellular communication network factor 1)
- CCNA2 (cyclin A2)
- CD24 (CD24 molecule)
- CDC25A (cell division cycle 25A)
- CDC42 (cell division cycle 42)
- CDC42EP3 (CDC42 effector protein 3)
- CDC6 (cell division cycle 6)
- CDK2 (cyclin dependent kinase 2)
- CENPU (centromere protein U)
- CEP55 (centrosomal protein 55)
- CLIC4 (CLIC family member 4)
- CNN1 (calponin 1)
- COL5A1 (collagen type V alpha 1 chain)
- CRIM1 (cysteine rich transmembrane BMP regulator 1)
- CTPS1 (CTP synthase 1)
- DCK (deoxycytidine kinase)
- DKK1 (dickkopf Wnt signaling pathway inhibitor 1)
- DMD (dystrophin)
- DONSON (DNA replication fork stabilization factor DONSON)
- DTL (denticleless E3 ubiquitin protein ligase adapter)
- E2F2 (E2F transcription factor 2)
- EDN1 (endothelin 1)
- EFEMP1 (EGF-like fibulin extracellular matrix protein 1)
- EIF5A (eukaryotic translation initiation factor 5A)
- EPHA2 (EPH receptor A2)
- F3 (coagulation factor III, tissue factor)
- FABP7 (fatty acid binding protein 7)
- FEN1 (flap structure-specific endonuclease 1)
- FGF2 (fibroblast growth factor 2)
- FOLR1 (folate receptor alpha)
- GADD45A (growth arrest and DNA damage inducible alpha)
- GADD45B (growth arrest and DNA damage inducible beta)
- GALE (UDP-galactose-4-epimerase)
- GATM (glycine amidinotransferase)
- GBP1 (guanylate binding protein 1)
- GINS2 (GINS complex subunit 2)
- H2AZ2 (H2A.Z variant histone 2)
- IFRD2 (interferon related developmental regulator 2)
- JMJD6 (jumonji domain containing 6, arginine demethylase and lysine hydroxylase)
- KIF20A (kinesin family member 20A)
- KRT7 (keratin 7)
- LDHB (lactate dehydrogenase B)
- LIG1 (DNA ligase 1)
- LOX (lysyl oxidase)
- LRRC59 (leucine rich repeat containing 59)
- MAFF (MAF bZIP transcription factor F)
- MARCKS (myristoylated alanine rich protein kinase C substrate)
- MCM10 (minichromosome maintenance 10 replication initiation factor)
- MCM2 (minichromosome maintenance complex component 2)
- MCM3 (minichromosome maintenance complex component 3)
- MCM5 (minichromosome maintenance complex component 5)
- MELK (maternal embryonic leucine zipper kinase)
- MICALL1 (MICAL like 1)
- MYBL1 (MYB proto-oncogene like 1)
- MYBL2 (MYB proto-oncogene like 2)
- MYCBP (MYC binding protein)
- NEFL (neurofilament light chain)
- NETO2 (neuropilin and tolloid like 2)
- NRG1 (neuregulin 1)
- NSD2 (nuclear receptor binding SET domain protein 2)
- PBX3 (PBX homeobox 3)
- PLAC8 (placenta associated 8)
- PLOD2 (procollagen-lysine,2-oxoglutarate 5-dioxygenase 2)
- POLE3 (DNA polymerase epsilon 3, accessory subunit)
- PPP1R3C (protein phosphatase 1 regulatory subunit 3C)
- PRC1 (protein regulator of cytokinesis 1)
- PRKCH (protein kinase C eta)
- PRSS23 (serine protease 23)
- PSMC3IP (PSMC3 interacting protein)
- PTGS1 (prostaglandin-endoperoxide synthase 1)
- RAD51 (RAD51 recombinase)
- RFC2 (replication factor C subunit 2)
- RGS1 (regulator of G protein signaling 1)
- RGS4 (regulator of G protein signaling 4)
- RRM2 (ribonucleotide reductase regulatory subunit M2)
- SAMD4A (sterile alpha motif domain containing 4A)
- SERPINB2 (serpin family B member 2)
- SERPINE1 (serpin family E member 1)
- SHCBP1 (SHC binding and spindle associated 1)
- SLC16A1 (solute carrier family 16 member 1)
- SLC16A3 (solute carrier family 16 member 3)
- SLC1A4 (solute carrier family 1 member 4)
- SLC7A1 (solute carrier family 7 member 1)
- SORBS1 (sorbin and SH3 domain containing 1)
- SPP1 (secreted phosphoprotein 1)
- STK10 (serine/threonine kinase 10)
- STMN1 (stathmin 1)
- SUV39H1 (SUV39H1 histone lysine methyltransferase)
- TACC3 (transforming acidic coiled-coil containing protein 3)
- THBS1 (thrombospondin 1)
- TK1 (thymidine kinase 1)
- TMEM255A (transmembrane protein 255A)
- TMEM47 (transmembrane protein 47)
- TPM1 (tropomyosin 1)
- TRIB3 (tribbles pseudokinase 3)
- TRIP13 (thyroid hormone receptor interactor 13)
- TUBB (tubulin beta class I)
- TUBB3 (tubulin beta 3 class III)
- TUBB4B (tubulin beta 4B class IVb)
- TUBB6 (tubulin beta 6 class V)
- UAP1 (UDP-N-acetylglucosamine pyrophosphorylase 1)
- UCK2 (uridine-cytidine kinase 2)
- UGCG (UDP-glucose ceramide glucosyltransferase)
- ZWINT (ZW10 interacting kinetochore protein)
